Set: Mir-100 Mir-125B Rip-Seq Ectopic GSE88757 3
Species: Homo sapiens
Database: Enrichr library RNAseq Automatic GEO Signatures Human
Study: GSE88757
Set type: genes differentially expressed between conditions of a GEO RNA-seq study

Up-regulated or higher (250):
CARNMT1, ALDH5A1, CDKN3, DENR, PRKACA, FAM111B, ISCA1P1, CKAP2L, SAMHD1, UBQLN2, F2R, CD24, TNFRSF1B, B3GNT7, CH507-9B2.1, ZNF695, BCORL1, SCAMP4, COL1A1, FBXO32, RP11-641D5.1, HPRT1, BZW1, HIVEP3, MSMO1,
ELFN2, FKBP5, TMEM255A, SFRP1, WT1, TSPAN13, FAM222B, TRAPPC9, PCYOX1, DLGAP5, UBE2K, ANTXR2, RP11-762I7.5, RACGAP1, DPYSL3, SF3B4, KIFBP, SPRY4, SH3BP1, PALS2, CCNA2, RP11-73M18.2, TIMP2, FABP5P7, MYORG,
TNS4, MAMLD1, HAS3, PIK3R1, LASP1, PTP4A1, GNAO1, UBTD2, CLMP, MAD2L1, PRMT2IP, UBXN2A, CCND1, MCAM, GASK1B, CRYZ, ACADM, EPB41L1, BZW2, RP11-745O10.4, FOXRED2, ATP8B3, PRR12, HSPA4L, RAC2,
DHFR, ELOVL2, FABP5, SKA3, CKAP2, SLC8A1, ELK3, CNN2, CCDC34, PCNP, NUSAP1, AMOT, CCNB1, GDF11, KPNA2, EXO1, AIDA, SNAI1, DYNLL2, CAT, SPECC1L-ADORA2A, UCHL5, FOXP4, IDS, RPL4P6,
CEP55, RP13-1032I1.10, TMPO, RAD51AP1, SF3A1, CD82, HMMR, ADPRH, AHDC1, DIXDC1, LRRC40, GTSE1, HSP90AA1, ANP32E, RMI2, LZIC, CENPI, TGIF2-RAB5IF, EIF4EBP2, EEF1A2, TWF1, ADAM19, KPNA3, RUMY4, C5orf15,
DEPDC1, GOT2, CENPE, TCF7L1, PBK, TGM2, MOB1B, MAPK1IP1L, VANGL1, DHCR24, IL13RA1, TFDP1, ITGB4, CDCA8, SKA1, PAK4, NUFIP1, BIRC3, ENG, ATP1A3, PEG10, OAS3, IGIP, KIF11, BZW1P2,
ICOSLG, C4orf46, BAG3, TSHZ3, MRPL19, SGO2, FOXM1, QSER1, TGFB1, ARHGAP11A, CDC25A, CD83, FZD3, WBP11, DHFRP1, FERMT1, PAICS, POLR1F, CLSPN, DSCC1, PLK1, TFAM, CHURC1-FNTB, ITPRIPL1, ERLIN1,
PPP2R5E, LYN, NFIX, NUDT15, BRI3BP, APOL1, CCNI, WDR76, UBE2V1, ASF1B, SEPTIN7, RNF182, KRAS, STMN1, FNBP1, ICMT, ARL15, ESCO2, GABBR2, DDIAS, CENPS-CORT, TCF7, EFNB2, ZNF185, SMC2,
DARS2, MTPN, SMC4, SELENON, SOX9, MEX3A, RAVER1, ACTR2, BUB1, CHAF1B, NCAPH, BIRC5, SMAP2, PRIM1, CMTM1, SPC25, CBX1, CBFA2T3, ELOVL6, TRIM6-TRIM34, SUCLG2, IGF2, MYRF, UCP2, CALM3,
CCNK, CAMK2N1, SKAP2, WNT7B, TYMS, ISOC1, ANPEP, PTGES3, COL13A1, RRM2, RUMY2, CDK1, NEK2, SERINC2, KIF20B, GLO1, RP13-582O9.6, MCM10, RP11-423H2.1, CTD-2319I12.10, EHD2, POLR1G, MANEAL, PAQR8, SNX10

Down-regulated or lower (250):
AC093838.4 ACAD11 ACADVL ACCS ADAM33 AFG3L1P AGAP6 AGAP9 AHSA2P AL589743.1 ALS2CL ANKRD30BL ANKRD49 ANKS3 ANKZF1 ANO9 AP000347.2 AP000347.4 AP000769.1 AP1G2 AP5Z1 APBB3 ARGLU1 ARHGAP4 ARHGAP9
CALCOCO1 CALML6 CAPS CATSPERH CCDC150 CCDC159 CCDC17 CCDC40 CCDC57 CCDC78 CCNL1 CCNL2 CDK10 CDK5RAP3 CENATAC CENPT CES4A CHKB CHKB-CPT1B CHTF18 CIMAP1B CLASRP CLDN15 CLK1 CLK2
CLUHP3 COL16A1 COL24A1 COL7A1 CORO6 CPNE7 CPT1B CSAD CSPG4P10 CSPG4P12 CTC-471F3.5 CYTH2 D2HGDH DHX58 DTX3 ECEL1P1 ECHDC2 EFHC1 EME2 EML6 ENGASE ENO3 ENOSF1 EPS8L2 EZH1
FAM157A FAR2P1 FBXL8 FCSK FER1L4 GBA1LP GBA2 GCNA GIGYF1 GOLGA2P5 GOLGA8A GOLGA8B GOLGA8N GTF2IP13 GTF2IP20 HERC2P2 HERC2P9 HSF4 IDUA IKBKB IL16 IZUMO4 JMJD7-PLA2G4B KCNAB3 KIFC2
KLHL17 L3MBTL1 LAMB2 LBHD1 LCN12 LENG8 LIME1 LIN37 LMNTD2 LOC102724560 LTB4R LY6G5B MAMDC4 MAN2C1 MAP4K1 MAPK8IP3 ME3 MIB2 MICAL1 MRNIP MROH1 MSH5 MST1 MST1L MST1P2
MSTO2P MTMR9LP MUTYH MYO15B MZF1 NAPRT NBEAL2 NBPF11 NBPF8 NEIL1 NEURL4 NFKBID NISCH NKPD1 NPIPA1 NR2C1 NRBP2 NSUN5P1 NT5C OFD1 OPLAH OSGEP OVGP1 PABPC1L PAN2
PAPLN PAQR6 PGGHG PHKA2 PHYKPL PI4KAP1 PI4KAP2 PIDD1 PILRB PIP5KL1 PJVK PLA2G6 PLEKHG4 PNISR PPP4R1L PRPF39 PRR22 RABL2A RBM39 RBM5 RECQL5 RGL3 RGL4 RGS11 RHPN1
RIPOR3 RNF207 RP11-159D12.5 RP11-33O4.2 RP11-419C5.2 RP11-507K12.1 RP11-55J15.2 RP11-574K11.31 RP11-5A19.5 RP11-949J7.8 RP4-583P15.15 RP4-734P14.4 RP4-800G7.2 RP5-966M1.6 RRN3P1 RSRP1 SAPCD1 SCARF1 SDHAP3 SEC31B SFI1 SIRAL2 SIRT7 SKIC2 SLC4A3
SLFNL1 SMG1P7 SNRNP70 SNX22 SPTBN5 SRSF2 STK11IP STK36 SYTL1 TAF1C TAGLN TBC1D3 TBC1D3B TBC1D3L TCF25 TEN1-CDK3 THBS3 TMEM175 TMEM86B TNFRSF14 TNFRSF25 TOP3B TRABD TRIM73 TRMT2A
TSPYL2 TTC21A TTLL3 TUBGCP6 UBXN11 ULK3 USP32P3 VARS2 WASH2P WASH3P WASH5P WASH6P WASH7P WDR27 WDR90 WDR97 WHR1 WHRN YJEFN3 YJU2B ZBTB48 ZGLP1 ZNF276 ZNF692 ZNF767P
